Organism: Homo sapiens
Source: Enrichr library LINCS L1000 Chem Pert
Set type: genes differentially expressed after treatment with a drug or compound
Resource: https://clue.io/

Up-regulated or higher (148):
AKAP1, CCDC144A, AKR1C3, ALDH18A1, GNAI2, ZSCAN32, APBA1, KIT, C1orf35, PLPBP, DST, TAF7L, TIMELESS, HSPH1, ISOC1, AQP4, AKR1C2, CD2BP2, DCLK1, CA6, TAF9B, AIRIM, DMAC2, DSG2, DMTN,
CLDN15, HSPA1L, PTK2B, VWA7, GTF2H3, CUL4B, ST3GAL6, CLEC16A, IGHM, DHRS12, TGS1, FOXO4, CLU, CMA1, GRK6, IGFBP1, RELB, APOOL, CDKL3, CDS2, TRIM2, BIRC2, KCNQ1, CCNA1, DNASE1L3,
NR0B1, FBXO42, CEP68, MAP3K4, COL6A3, CCNA2, ZNF451, HERC6, CA12, COL1A1, CD3E, SLC35F6, IDS, CREBL2, H2AX, ARHGAP28, PAGR1, CRH, PNLIPRP2, BAX, ITPR2, RAB3GAP2, TEDC2, ARIH1, CASQ2,
GNAI3, EPOR, PROS1, BAP1, DNMT3L, CORO1A, CCDC59, GHR, ATXN2L, DNAH3, COL18A1, CTH, NSG2, ALCAM, MELK, CACNA1F, ARPP19, NOTCH1, PLS1, CAPN9, IKBKB, EMG1, ITFG1, ANGPTL4, APAF1,
ARL4C, PPIG, BEST2, GABBR1, TJP1, CA5BP1, SLC17A7, AKAP10, ATF4, C11orf71, STK10, PRCP, COPZ2, SLC14A2, CEP72, ALAS1, CDKN2A, PACSIN3, CPNE6, DMWD, CCKBR, SDHAF3, KIF18A, FBXO24, GNAQ,
ETV2, ALDH1B1, ACOX1, BNIP3, FTH1, FAM182B, BFSP2, CRISP1, ENSA, APOE, GADD45A, ZNF586, FZD7, ANKRA2, ASS1, VCAM1, ATP6V0A1, MIA2, GALR2, HMOX2, KYAT3, POGLUT2, CALCRL

Down-regulated or lower (123):
- FAM32A (family with sequence similarity 32 member A)
- ARID5B (AT-rich interaction domain 5B)
- DKK3 (dickkopf Wnt signaling pathway inhibitor 3)
- EXOSC4 (exosome component 4)
- PRR15L (proline rich 15 like)
- CISD1 (CDGSH iron sulfur domain 1)
- CTRL (chymotrypsin like)
- ACTR2 (actin related protein 2)
- DOCK6 (dedicator of cytokinesis 6)
- INPP5B (inositol polyphosphate-5-phosphatase B)
- USP14 (ubiquitin specific peptidase 14)
- KCND3 (potassium voltage-gated channel subfamily D member 3)
- CEP43 (centrosomal protein 43)
- CDKN1C (cyclin dependent kinase inhibitor 1C)
- CAB39L (calcium binding protein 39 like)
- TUBB6 (tubulin beta 6 class V)
- COL4A6 (collagen type IV alpha 6 chain)
- RFX5 (regulatory factor X5)
- GUF1 (GTP binding elongation factor GUF1)
- ZNF232 (zinc finger protein 232)
- SESN1 (sestrin 1)
- TMCO1 (transmembrane and coiled-coil domains 1)
- SLC25A46 (solute carrier family 25 member 46)
- CADM4 (cell adhesion molecule 4)
- COA1 (cytochrome c oxidase assembly factor 1)
- KCNA6 (potassium voltage-gated channel subfamily A member 6)
- PPM1H (protein phosphatase, Mg2+/Mn2+ dependent 1H)
- NPR2 (natriuretic peptide receptor 2)
- ALDH3A1 (aldehyde dehydrogenase 3 family member A1)
- HFE (homeostatic iron regulator)
- ADM (adrenomedullin)
- DCLK2 (doublecortin like kinase 2)
- NUSAP1 (nucleolar and spindle associated protein 1)
- BECN1 (beclin 1)
- DEGS1 (delta 4-desaturase, sphingolipid 1)
- PUM2 (pumilio RNA binding family member 2)
- SOX11 (SRY-box transcription factor 11)
- FDFT1 (farnesyl-diphosphate farnesyltransferase 1)
- NOC2L (NOC2 like nucleolar associated transcriptional repressor)
- PRKAR1B (protein kinase cAMP-dependent type I regulatory subunit beta)
- GPAA1 (glycosylphosphatidylinositol anchor attachment 1)
- ADD3 (adducin 3)
- HRC (histidine rich calcium binding protein)
- BAHCC1 (BAH domain and coiled-coil containing 1)
- COL5A1 (collagen type V alpha 1 chain)
- DDIT4 (DNA damage inducible transcript 4)
- NUS1P3 (NUS1 pseudogene 3)
- FHL1 (four and a half LIM domains 1)
- SH3BP5 (SH3 domain binding protein 5)
- TRIO (trio Rho guanine nucleotide exchange factor)
- LOC100170939
- CTNND1 (catenin delta 1)
- DDAH2 (DDAH family member 2, ADMA-independent)
- DNM2 (dynamin 2)
- FGA (fibrinogen alpha chain)
- ATP2C1 (ATPase secretory pathway Ca2+ transporting 1)
- CDK5RAP3 (CDK5 regulatory subunit associated protein 3)
- CLIP1 (CAP-Gly domain containing linker protein 1)
- AKR1C1 (aldo-keto reductase family 1 member C1)
- PCM1 (pericentriolar material 1)
- HSD17B11 (hydroxysteroid 17-beta dehydrogenase 11)
- RPAP1 (RNA polymerase II associated protein 1)
- STAT5B (signal transducer and activator of transcription 5B)
- NIPSNAP1 (nipsnap homolog 1)
- CCNH (cyclin H)
- FBXO28 (F-box protein 28)
- SNU13 (small nuclear ribonucleoprotein 13)
- CBS (cystathionine beta-synthase)
- G3BP1 (G3BP stress granule assembly factor 1)
- RERE (arginine-glutamic acid dipeptide repeats)
- IFNA2 (interferon alpha 2)
- AKR7A3 (aldo-keto reductase family 7 member A3)
- DMAC2L (distal membrane arm assembly component 2 like)
- BDKRB2 (bradykinin receptor B2)
- SMNDC1 (survival motor neuron domain containing 1)
- KHDC4 (KH domain containing 4, pre-mRNA splicing factor)
- GNG11 (G protein subunit gamma 11)
- ALX3 (ALX homeobox 3)
- H3C8 (H3 clustered histone 8)
- ATP9A (ATPase phospholipid transporting 9A)
- BEX4 (brain expressed X-linked 4)
- LPGAT1 (lysophosphatidylglycerol acyltransferase 1)
- ATP5MG (ATP synthase membrane subunit g)
- HILPDA (hypoxia inducible lipid droplet associated)
- CALY (calcyon neuron specific vesicular protein)
- ASGR1 (asialoglycoprotein receptor 1)
- ASMT (acetylserotonin O-methyltransferase)
- MST1R (macrophage stimulating 1 receptor)
- GAA (alpha glucosidase)
- TCERG1 (transcription elongation regulator 1)
- NOS3 (nitric oxide synthase 3)
- LRRC15 (leucine rich repeat containing 15)
- RECK (reversion inducing cysteine rich protein with kazal motifs)
- CDC42EP2 (CDC42 effector protein 2)
- FHL2 (four and a half LIM domains 2)
- CPM (carboxypeptidase M)
- DAXX (death domain associated protein)
- FKBP1A (FKBP prolyl isomerase 1A)
- ZNF787 (zinc finger protein 787)
- GAL (galanin and GMAP prepropeptide)
- ATP6V0C (ATPase H+ transporting V0 subunit c)
- EPO (erythropoietin)
- CRIM1 (cysteine rich transmembrane BMP regulator 1)
- GPR137 (G protein-coupled receptor 137)
- FAM171A1 (family with sequence similarity 171 member A1)
- CEP57 (centrosomal protein 57)
- UBE3C (ubiquitin protein ligase E3C)
- CLN3 (CLN3 lysosomal/endosomal transmembrane protein, battenin)
- NPRL2 (NPR2 like, GATOR1 complex subunit)
- GHITM (growth hormone inducible transmembrane protein)
- IHH (Indian hedgehog signaling molecule)
- AASDHPPT (aminoadipate-semialdehyde dehydrogenase-phosphopantetheinyl transferase)
- CD6 (CD6 molecule)
- MNAT1 (MNAT1 component of CDK activating kinase)
- CYP2A7P1 (cytochrome P450 family 2 subfamily A member 7 pseudogene 1)
- JMJD6 (jumonji domain containing 6, arginine demethylase and lysine hydroxylase)
- METRN (meteorin, glial cell differentiation regulator)
- CASP3 (caspase 3)
- ARID4B (AT-rich interaction domain 4B)
- SPTAN1 (spectrin alpha, non-erythrocytic 1)
- DPP6 (dipeptidyl peptidase like 6)
- DPH5 (diphthamide biosynthesis 5)
- METTL4 (methyltransferase 4, N6-adenosine)

Gene set: CPC014 HT29 6H-trichostatin a-10.0
